# CRCGN014_HEPG2_24H:A05

Organism: Homo sapiens
Source: Harmonizome dataset Carcinogenome Chemical Perturbation Carcinogenicity Signatures
Set type: small molecule perturbation
Association: gene-small molecule perturbation associations by differential expression of gene following small molecule perturbation
Measurement: gene expression by L1000 assay

methotrexate 20.68 um perturbation at 24 h in HEPG2 (Carcinogenome)

Increased expression (150):
P4HTM, KIFBP, UBQLN2, CDPF1, INPP1, IGFBP3, TUBB6, GATA3, CARMIL1, TIMP2, IER3, S100A4, IKZF1, ACOT9, GLRX, MVP, NPDC1, DUSP6, CDC45, PPARG, BPHL, ABCC5, MSRA, KHDC4, DDB2,
PLCB3, ZNF589, PRR15L, CNPY3, GPER1, DNAJB2, CHN1, C2CD2, ADRB2, DYNLT3, STK10, CLPX, MICALL1, GAK, MST1R, ITGB5, INPP4B, ZNF212, MLPH, CCP110, CYCS, SCRN1, LAP3, ANO10, TMEM50A,
CBR3, HDGFL3, ATP1B1, TERF2IP, RPS6KA1, GATA2, SPAG7, PRPF39, P4HA2, EDN1, MAP7, TRIB1, BECN1, UFM1, NPC1, E2F2, BLCAP, KEAP1, USP7, CDK7, MTCL1, SRPX, CD55, LRCH1, PRPF38B,
AMDHD2, GREM1, RCBTB1, SLC75A1, ATP6V1B2, SLC37A1, SLC12A2, STK25, NOL3, SQOR, NISCH, CASC3, PLOD3, GOLT1B, SOX4, NEDD4L, S100A13, AGTR1, SMAD3, EPHB2, ROBO4, CD8A, CSNK1E, TMEM74B, FBN1,
BATF, SMPD3, CYTH1, CASP2, DUSP4, LGALS8, PTCRA, INPP5J, IL4R, GPATCH8, WDR44, DUSP8, MAEA, CUL7, ATG2B, ARHGAP24, PARP3, MCOLN1, DCTN1, UBL3, MBNL1, MED23, MED15, MGLL, GP1BA,
KLRC4-KLRK1, UBR2, MAPK8IP3, MAP4K3, SVEP1, PTH1R, PRKCH, PNISR, ATG16L1, CEPT1, FILIP1L, TACC2, FBXO7, CDC25B, SQSTM1, LIMA1, SNAP25, TBC1D2B, JADE2, HERC1, C1QTNF3, TRAK1, CYBRD1, MAP3K6, TSC1

Decreased expression (156):
CDC20, CHMP4B, SLC7A5, CEBPA, NIT1, PSRC1, PLK1, PECR, RXYLT1, ISOC1, IDH1, NLRP2B, TCTN1, RUVBL1, UBE2C, NT5DC2, TARBP1, DDIT4, CCNB1, DHX29, TRIB3, LAGE3, THAP11, B4GAT1, PSMG1,
LSM5, CCDC86, LBR, TOP2A, HYOU1, NCAPD2, CCNA2, PUF60, HERPUD1, ADI1, MRPL58, SLC35F2, CDKN1B, SOAT2, NUP85, PEG10, IARS2, RPS5, C5, ANKRD10, PYCR1, SLC37A4, CRELD2, MAPKAPK5, RPP38,
ITGAE, RPIA, HMGCR, ICAM3, BIRC5, ACAA1, CRK, PAAF1, TOMM70, FASTKD5, RFC2, ST6GALNAC2, HEBP1, GTPBP8, SLC25A13, MELK, RIDA, POLR2G, CCDC85B, PEX11A, CDK1, FDFT1, AURKB, DAG1, HMGCS1,
CHMP6, ZW10, TP53RK, NENF, IDI1, LSM6, ARHGAP1, RUVBL2, CASP3, SLC5A6, ZNF16, COG4, NAT9, MRTO4, ECH1, OGFOD1, MRPS7, POP5, PPID, SAP30BP, DBI, TMBIM4, TMED10, DPM1, YME1L1,
PIMREG, GTF2E1, UCP2, HMGN1, INHBE, HMGN2, CBR1, ZNF32, TIMM10, CCNB2, TRMT5, MYL9, TBC1D31, ATP5PD, LIAS, H2AX, PSMB1, HSPA14, NUS1, PGAP2, DIRAS3, POLR2I, TMED9, HMOX1, NME5,
INTS8, DDX3Y, CETN3, MRPL11, CDKN3, CHRNB1, DBF4, GRB2, ORC3, NR1H4, HNRNPA2B1, GLDC, DNAAF5, GEMIN6, DHCR7, CDCA3, MPZL2, NUBPL, HAT1, NSA2, ABCF1, PHB2, HERC6, RBBP9, CDK4,
SPA17, SNRPE, CEP112, TLR4, ZNF7, GCSH
